Gene set: BRD-K94012289_OSI-027_SKBR3_24_h_1.11_um
Species: Homo sapiens
Database: Harmonizome dataset LINCS L1000 CMAP Signatures of Differentially Expressed Genes for Small Molecules
Set type: small molecule perturbation
Association: gene-small molecule associations by differential expression of gene following small molecule perturbation
Measurement: gene expression by L1000 assay

Increased expression (72):
GALNT7, IFITM1, SLC7A11, SPDEF, KLF5, POLR1D, GULP1, TOMM20, EIF3L, MAFF, EIF4B, GDF15, TUG1, PTX3, MTSS1, NEAT1, PLA1A, CBR3, PGLS, EIF3E, PUDP, 1060P11.3, CDC42BPA, AMIGO2, HNRNPA1,
PRAME, NAP1L1, DAPK1, IRS2, RAP1GAP, JUP, HLA-DRA, LXN, NFE2L1, PLCB4, CIRBP, RPL36, LETMD1, ATP5MC2, ABCG1, MAN2A1, GOLGA8A, WDR45, CYTH1, FOXO3, CD55, CEACAM6, GOLGA8B, LGALS3BP, DEPTOR,
NPM1, IGF1R, EIF2S3, CEACAM5, CDK7, ATF4, RGS10, BASP1, VCAN, EIF3D, CBLB, PPOX, PLEKHA5, N4BP2L2, S100P, CST1, SECISBP2L, CDK5RAP3, MVP, MZF1, DUSP1, IGBP1

Decreased expression (101):
PHGDH, RRM2, DCK, FGFR3, COL1A2, DHRS2, RFC2, KRT6B, CENPA, ZWINT, IDI1, STMN1, SLC35B1, ATP6V0E2, PDZK1, FRZB, PLK1, CDKN3, PON3, CDC20, FCER1A, LPL, MYBL2, CKS2, MCM10,
HSPA14, PTGDS, MSMO1, CKLF, S100A9, LTB, CFB, PLAAT1, PBK, CDCA3, SMC4, YKT6, DCXR, TMEM97, LBR, KPNA2, EFS, HLA-DQB1, SRM, BUD23, PEG10, IGL, CDC42, RPS4Y1, TRA2B,
MAD2L1, RFX5, ICMT, TPX2, SMCO4, WSB2, C3, KRT15, LTF, CALR, CHI3L1, CCNA2, S100A7, HLA-DQA1, TCL1A, CDC25A, CDK1, SLPI, UBE2S, HSPA1A, TSPAN13, ABAT, CKS1B, KRT5, IL1RN,
ALDH2, MELK, S100A2, HMGCS1, BBOX1, ID1, SERPINB2, DDX3Y, VTCN1, CXCL1, CYCS, TUBA4A, KRT14, SDF2L1, UCHL1, NUDT1, SLC1A4, DHCR24, PTTG1, GAL, MYCBP, NSD2, TMEM45A, BIRC5, LAGE3,
MALT1
